Organism: Homo sapiens
Source: ChEA3 benchmark signatures
Content: genes that go down after a single transcription factor is knocked out, knocked down or overexpressed (GEO study)

Genes (158):
CYP26A1 CNTNAP2 CREB3L2 COL1A2 WDR74 VAV3 MIXL1 HSPG2 TMSB10 SEC31A SERPINE2 SALL1 FERMT2 RAP2A MT-CO1 FBN2 PGAP1 MAPK10 ACTG1 INTS3 FTL RNF213 PDGFRA COL5A1 ADGRG2
ZNF354B WSB1 PLXNA2 MTCL1 ATXN3 SACK1A PCDH10 ELMO1 SLC22A5 EPHA4 MAOA CADM1 RGPD5 TSC22D1 TTN EOMES EIF4B MACROH2A2 RNF152 PRKD3 HSPA5 CSMD1 COL6A1 IFIT2 HIPK2
ROBO1 INPPL1 SEMA3F PGGHG GPC4 ZNF608 OTX2 FGF17 FSTL1 APLP2 TPT1 DHCR24 COL5A2 LRIG3 TRDN PTPRG CNKSR3 HMGCS1 POLB FTH1 PLOD2 CBX5 RASGRP1 PTK7 DKK4
PCDH7 PGM3 CRIPTO PRTG MAGEB17 FN1 PKM ZC3HAV1 DDX17 CDH2 RPS2 COL13A1 SFPQ SLC25A29 LMAN1 ID3 EEF2 SERPINB9 TTC39B P3H2 PTCH2 CYP1B1 COL6A2 MSMO1 MRC2
GOLGB1 IVNS1ABP WNK1 MAGED2 KLF8 PIKFYVE LHX1 FADS1 IL17RD LIFR APLNR HAS2 PNISR MMP14 RAB3B ARHGAP29 CALU BNIP3 OBSCN MTRNR2L12 CPSF1P1 TBL1XR1 ZNF217 SHISA2 SRRM2
KRT8 KCNV1 HDGF GSTO1 SFRP1 GAL ELL2 SPRY4 ANKRD30BL CCND2 FZD7 GNAS LAPTM4B ZDHHC2 UBL3 SAMD3 SLIT2 CRABP2 AHNAK TLE5 LARP7 FLRT3 RHOBTB3 FBN3 CALCR
IFITM1 RRBP1 PPP1R3B ZIC3 SPCS3 CBR1 ITGB1 ENC1

Experiment: ZNF503 SHRNA H1 HUMAN GSE69618 DAY2 RNASEQ DOWN
